Facilitates Quantitative Mrna Mettl3 GSE108332 1
Mus musculus, Enrichr library RNAseq Automatic GEO Signatures Mouse

Study: GSE108332
Set type: genes differentially expressed between conditions of a GEO RNA-seq study

Up-regulated or higher (250):
Il5ra, Spag6l, Gm17132, Pde6a, Grip1, Semp2l1, Ca10, Tafa2, Gm5049, Anks4b, Pakap, Sall4, Nkain3, Rorb, Pak3, Shank3, Ptprd, Gm14659, Gm19131, Gm16223, Nol4, Tbata, Hectd2, Pate13, Rpl28-ps2,
Fcgbp, Fat3, Gm14735, Pcdhb7, Acss3, Trpc4, Gm9443, Foxa3, Tie1, RP24-77E13.10, Pax8, Hs3st4, Gm18190, Hoxb1, Pcdhb14, Rgs7, Gm13722, Or6z1, Mapk4, 6430571L13Rik, Slc22a19, Atp6v0c-ps2, Gm17067, Vmn1r-ps107, Crtam,
Gm9881, Gm13255, Reg2, Ptn, Arg1, Gabra2, Hoxd9, Duxf3, Or12j5, 4930465K10Rik, Hcn1, Pcolce2, Gm8498, Gm14292, Aldh3b3, Sox11, Gm21156, Trarg1, Grk4, Adgrv1, Disp2, Rnps1-ps, Exph5, Ano5, Hsd3b2,
Gm42718, Cntnap2, Dux, Gm37515, Astn1, 1700084J12Rik, Gm42785, Gm10134, Cecr2, Lgr5, Rps2-ps6, Pcdh15, Gm6680, Agbl1, Scn1a, Pappa2, Gm8449, Dcdc2a, Plce1, Hykk, Kremen2, Gm19087, Dmd, Col19a1, BC048546,
Gm44715, Vmn1r58, Gm5403, Bmp4, RP23-417L14.6, Serpinb13, Hoxb5, Nrxn3, Mrpl48, Scn8a, Gapdhrt, Zfp457, Tlcd5, Pcdh17, Mrgprc2-ps, Cdr2l, Fgf8, Sp8, Gm14542, Gabrq, Rpl3, Opcml, Dsg1b, Gm43960, Utp14b-ps1,
Obox3, GM10801, Nfib, Gm37102, Klkb1, Oxt, Gm18360, Usp26, Tigit, Rtkn2, Gm15276, Mme, Cacna1c, Galnt5, 4930529C04Rik, Bicc1, Gm15041, Gm14862, Lrrtm4, Tmprss11g, Bdnf, Gria2, Gm9964, Zfp385b, Gm17970,
Tmprss11a, Cbln1, Gm14667, Elf5, Esp6, Fbn2, Zfp462, Enpp1, Ermap, Siglecf, Meis2, Gm973, Ccdc177, Rps12l1, Peg3, Gm15304, GM10800, Tril, Myh8, Fbln7, Nkx2-2, GM17555, Wt1, GM21750, She,
Cdk14, Veph1, Atp13a4, Gm11346, Sdk2, Cpa6, Gm11231, Frk, Sema3c, Pou3f3, Tet1, Oaz3, Gm44578, Gin1, Robo2, Galnt17, Zic3, Grin2b, Zfp957, 5730480H06Rik, Fcgr1, Cntn1, Unc5d, Klhl32, Prkg2,
Prtg, Gm7337, Yap1, Nckap5, Ppara, Pou3f2, GM21833, Vmn2r88, Ctcfl, AC132444.6, Nlgn1, Sox9, Lhx4, Ebf1, A930033H14Rik, Ccdc116, Trim2, Gm12846, Epha7, Catsper4, Rps2-ps10, GM10715, D7Ertd443e, B430203G13Rik, Gm4034,
Trpm1, Vangl2, Tigd4, Ptprg, Caps2, Npas3, Lix1, GM21897, Csmd3, Htr1d, Nbea, Or5m11d-ps1, Pld5, Gm8305, Gm5315, Gm2707, Ms4a4c, GM17615, Plcb4, Nkx6-1, Cdh4, Nova2, Cdh17, Ces2b, Pou6f2

Down-regulated or lower (250):
Serpine1, Gm12070, Gm3512, B3galnt1, Padi2, Rps12, Gm12918, Tnnt2, Mmp23, Cdh23, Sdc4, Procr, Spib, Tbc1d30, Snx32, Adamts7, Gsta3, Htra1, Mlh1, Plxna1, Eci3, Gm45208, Gm7334, H2-Eb2, Adgra2,
Cbarp, Txnrd1, Sox13, Hmox1, Ppfibp2, Mmp27, Tspan13, Kit, Vav3, BC035044, mt-Atp8, Ctsw, Clec10a, Fuz, Tlr5, Tubd1, Trim36, Kctd14, Cd81, Dnajc12, Stk32c, Ido2, Artn, Tbc1d24, Gstm1,
Hyou1, Myh15, Capn12, Ggt1, Dnajb2, Layn, Gng4, Lpin1, Bbs12, Ugt1a7c, Gata2, Ddx3y, Eme2, Acp3, Etnk2, Ttc7b, Aldh9a1, Gm12751, Gdf15, Icam5, Ptgs2, Igfbp4, Ddi2, Cd8b1, Hspb7,
Cdh26, Mterf1b, Abhd14b, Prkar1b, Zxda, Ccdc91, Gm13835, Zfp758, Pir, Arhgap22, Gtf2i, Ankrd24, Angptl2, Npr1, Slc32a1, St8sia6, Gm4787, Sowahd, Nt5dc2, Hhip, Gclc, Ugt1a6a, Gm43664, D16Ertd472e, Akr1b8,
Tnfaip2, Panx1, Pdcd5-ps, Cxcl2, Ephx1, Gm3636, Afp, Il12b, Gm8203, Smox, Vsx2, Epha1, Rpl15-ps3, Pcdhga1, Spic, Sod3, Ass1, Tcf7, Gm15387, Trpv4, Kcnc3, Gls2, Gh, Ankrd13b, Mmd,
Scube3, Spag8, Ppbp, Slc25a20, Slc6a9, Calcb, Nqo1, Asb2, Tasl2, Zfand4, Wnk2, Lad1, Myc, Spns3, Homer3, Slpi, Slc43a2, Unc5b, Agpat1, Trim43b, Tmem132a, Mapk11, Ptprf, Bcl2l14, Kdm5d,
Garem2, St7, Sp6, Aldh5a1, Hacd3, Lif, Gm14018, Ripor3, Piwil2, Pcbp4, Gclm, H2-DMb2, Hgsnat, Nap1l3, Mt3, Gm19187, Fndc4, Enpp2, Pla2g4f, Rtn4r, Kpna2-ps, Gm12854, Whrn, Adra2a, Mterf2,
Sh2d4b, Gm4017, Eif2s3y, Dvl2, Rtl5, Lsm7, Cxcl5, Slc24a5, Gm12033, Adh7, Anxa11, Dll4, Odc1, Uty, Gm6939, Vgf, Siglecg, Col9a2, Lrrc75b, Gm10644, Shmt2, Gm9830, Gm45062, Gm10123, Pnck,
IL1F9, Foxj1, Kdm6b, Ipo13, Ednrb, Sh2d5, Nefm, RP23-220F20.2, Il6, Dpp4, Mfsd6l, RP24-243J4.5, Kcnab3, Mrps27, Cd70, Slc6a8, Thbs4, Srp54a, Abcg3, Shisa8, Fosl1, Pop1, Rbm38, Hmgn3, Rps6-ps4,
Atp2a3, Rida, Lsr, Pcx, Nt5dc3, Pvr, Hnf1b, Gm2026, Treml4, Slc6a15, Gm11847, Gal3st2, Rpl29, Ttc21a, Kdm4a, Tfrc, Mcoln2, Idi1, Insm1, Cntd1, P2ry1, Dynlt1-ps1, Tm7sf2, Cd244a, Pafah2
